Organism: Homo sapiens
Source: Harmonizome dataset LINCS L1000 CMAP Signatures of Differentially Expressed Genes for Small Molecules
Set type: small molecule perturbation
Association: gene-small molecule associations by differential expression of gene following small molecule perturbation
Measurement: gene expression by L1000 assay

Increased expression (39):
- 1060P11.3
- ACKR3 (atypical chemokine receptor 3)
- AHNAK (AHNAK nucleoprotein)
- AKR1B10 (aldo-keto reductase family 1 member B10)
- ALCAM (activated leukocyte cell adhesion molecule)
- ALDH1A1 (aldehyde dehydrogenase 1 family member A1)
- APOD (apolipoprotein D)
- BASP1 (brain abundant membrane attached signal protein 1)
- CDH1 (cadherin 1)
- CLCA4 (chloride channel accessory 4)
- DDIT4 (DNA damage inducible transcript 4)
- DHRS7 (dehydrogenase/reductase 7)
- ERBB3 (erb-b2 receptor tyrosine kinase 3)
- FBLN1 (fibulin 1)
- GBP2 (guanylate binding protein 2)
- GCLC (glutamate-cysteine ligase catalytic subunit)
- GLUL (glutamate-ammonia ligase)
- IGFBP4 (insulin like growth factor binding protein 4)
- IGFBP6 (insulin like growth factor binding protein 6)
- KIAA0753 (KIAA0753)
- KLF4 (KLF transcription factor 4)
- KRT15 (keratin 15)
- KRT18 (keratin 18)
- MKRN1 (makorin ring finger protein 1)
- MLPH (melanophilin)
- NEAT1 (nuclear paraspeckle assembly transcript 1)
- OLFM4 (olfactomedin 4)
- PPOX (protoporphyrinogen oxidase)
- RAP1GAP (RAP1 GTPase activating protein)
- RARRES1 (retinoic acid receptor responder 1)
- RPL31 (ribosomal protein L31)
- SAT1 (spermidine/spermine N1-acetyltransferase 1)
- SELENBP1 (selenium binding protein 1)
- SFRP1 (secreted frizzled related protein 1)
- SLC2A3 (solute carrier family 2 member 3)
- SPON2 (spondin 2)
- TSC22D3 (TSC22 domain family member 3)
- TSKU (tsukushi, small leucine rich proteoglycan)
- TUSC3 (tumor suppressor candidate 3)

Decreased expression (13):
- ADGRF5 (adhesion G protein-coupled receptor F5)
- ARHGAP29 (Rho GTPase activating protein 29)
- ATF5 (activating transcription factor 5)
- EDN1 (endothelin 1)
- GUCY1A1 (guanylate cyclase 1 soluble subunit alpha 1)
- HAT1 (histone acetyltransferase 1)
- MSLN (mesothelin)
- PDZD2 (PDZ domain containing 2)
- SCML1 (Scm polycomb group protein like 1)
- SLC12A2 (solute carrier family 12 member 2)
- SLC39A8 (solute carrier family 39 member 8)
- SMC1A (structural maintenance of chromosomes 1A)
- TUBA4A (tubulin alpha 4a)

Gene list: BRD-K78278890_1-tert-butyl-3-(naphthalen-1-ylmethyl)-1H-pyrazolo[3,4-d]pyrimidin-4-amine CAL-NCGC-023_MCF7_24.0_h_10.0_um
